Gene list: LJP007 PC3 24H-PHA-767491-10
Species: Homo sapiens
Database: Enrichr library LINCS L1000 Chem Pert
Set type: genes differentially expressed after treatment with a drug or compound
Resource: https://clue.io/

Up-regulated or higher (115):
ADAMTS1 ADD3 ADH1B AHCYL1 AKR1C1 AKR1C2 AKR1C3 ALDH2 ALDH5A1 AMFR AP3S1 APLP2 AQP1 ATF3 ATP6V0E2 BAG2 BBOF1 BBX CADM1 CAV2 CETN2 CFB CFI CITED2 CLU
CPB1 CPVL CRIM1 CTSO CXCL2 CYBRD1 DDOST DLX2 DUSP1 EGF EGR1 EIF5A ENO1 ENPEP ENPP2 ESR1 FGFR3 FMO2 FOLR1 FOS FOSB FUCA1 GADD45B GLIPR1 GPNMB
HOMER2 HSPD1 IGFBP3 IL6ST ITGAV LAGE3 LAMC1 LAMP2 LAPTM4B LBH LCN2 LDOC1 LOX MAGEA6 MAOA MCCC2 MDFIC MET NME4 NR4A2 NTS OAT OGFOD3 PDK4 PDZK1
PECR PERP PLOD2 PON3 PRKAR2B PROS1 RETREG1 RGS1 RUBCNL SCARB2 SCP2 SDC2 SELENOP SEMA3C SERPINA1 SERPINA3 SERPINA5 SERPINE1 SERPING1 SIK1 SLC16A4 SLC39A8 SLC6A8 STC1 SYBU
TBC1D9 TCTN1 TM7SF2 TMBIM6 TMEM106B TMEM14B TMEM47 TPD52L1 TRAM1 TUSC3 TWIST1 VAMP7 VTCN1 WNT5A ZNF331

Down-regulated or lower (74):
- ABCF3 (ATP binding cassette subfamily F member 3)
- AHNAK2 (AHNAK nucleoprotein 2)
- ATP1B1 (ATPase Na+/K+ transporting subunit beta 1)
- CANT1 (calcium activated nucleotidase 1)
- CCNA2 (cyclin A2)
- CCNB2 (cyclin B2)
- CDC20 (cell division cycle 20)
- CDC25B (cell division cycle 25B)
- CDCA4 (cell division cycle associated 4)
- CEACAM5 (CEA cell adhesion molecule 5)
- CTBP2 (C-terminal binding protein 2)
- DNAJB1 (DnaJ heat shock protein family (Hsp40) member B1)
- DTX4 (deltex E3 ubiquitin ligase 4)
- DUSP6 (dual specificity phosphatase 6)
- EIF5A (eukaryotic translation initiation factor 5A)
- FOSL1 (FOS like 1, AP-1 transcription factor subunit)
- GPATCH8 (G-patch domain containing 8)
- HSPA8 (heat shock protein family A (Hsp70) member 8)
- HSPH1 (heat shock protein family H (Hsp110) member 1)
- IDH3B (isocitrate dehydrogenase (NAD(+)) 3 non-catalytic subunit beta)
- IGL (immunoglobulin lambda locus)
- INSIG1 (insulin induced gene 1)
- ITPKB (inositol-trisphosphate 3-kinase B)
- IVNS1ABP (influenza virus NS1A binding protein)
- KLK10 (kallikrein related peptidase 10)
- KLK11 (kallikrein related peptidase 11)
- KRT14 (keratin 14)
- KRT15 (keratin 15)
- LDLR (low density lipoprotein receptor)
- MAL (mal, T cell differentiation protein (MAL blood group))
- MARCKS (myristoylated alanine rich protein kinase C substrate)
- MAT2A (methionine adenosyltransferase 2A)
- MED6 (mediator complex subunit 6)
- MKNK2 (MAPK interacting serine/threonine kinase 2)
- MSMO1 (methylsterol monooxygenase 1)
- MUC5AC (mucin 5AC, oligomeric mucus/gel-forming)
- MUC5B (mucin 5B, oligomeric mucus/gel-forming)
- NES (nestin)
- NOP56 (NOP56 ribonucleoprotein)
- NUP62 (nucleoporin 62)
- PCNA (proliferating cell nuclear antigen)
- PKIA (cAMP-dependent protein kinase inhibitor alpha)
- PLIN2 (perilipin 2)
- PLK1 (polo like kinase 1)
- PTPRE (protein tyrosine phosphatase receptor type E)
- RAE1 (ribonucleic acid export 1)
- RBM34 (RNA binding motif protein 34)
- RGS2 (regulator of G protein signaling 2)
- RNPS1 (RNA binding protein with serine rich domain 1)
- RRM2 (ribonucleotide reductase regulatory subunit M2)
- S100A2 (S100 calcium binding protein A2)
- S100A9 (S100 calcium binding protein A9)
- S100P (S100 calcium binding protein P)
- SEMA4C (semaphorin 4C)
- SERPINB5 (serpin family B member 5)
- SLC16A3 (solute carrier family 16 member 3)
- SLC20A1 (solute carrier family 20 member 1)
- SLC5A3 (solute carrier family 5 member 3)
- SPRR1A (small proline rich protein 1A)
- SPRY2 (sprouty RTK signaling antagonist 2)
- SYNM (synemin)
- TACC2 (transforming acidic coiled-coil containing protein 2)
- TCN1 (transcobalamin 1)
- TIMM9 (translocase of inner mitochondrial membrane 9)
- TLE1 (TLE family member 1, transcriptional corepressor)
- TM4SF1 (transmembrane 4 L six family member 1)
- TMX4 (thioredoxin related transmembrane protein 4)
- TNIP1 (TNFAIP3 interacting protein 1)
- TRAPPC3 (trafficking protein particle complex subunit 3)
- TXLNA (taxilin alpha)
- UBE2C (ubiquitin conjugating enzyme E2 C)
- USP22 (ubiquitin specific peptidase 22)
- WDR7 (WD repeat domain 7)
- YBX3 (Y-box binding protein 3)
